CRCGN010_HEPG2_24H:A04
Homo sapiens, Harmonizome dataset Carcinogenome Chemical Perturbation Carcinogenicity Signatures

DMSO perturbation at 24 h in HEPG2 (Carcinogenome)

Set type: small molecule perturbation
Association: gene-small molecule perturbation associations by differential expression of gene following small molecule perturbation
Measurement: gene expression by L1000 assay

Increased expression (51):
MAP7, CXCL2, ADGRE5, KLHL21, HERC6, EVL, MCM3, ATP11B, GPER1, LCN2, MAST2, IKBKE, SATB1, CHN1, AMDHD2, BZW2, VAV3, CLPX, DIPK1A, P4HA2, COBL, MICALL1, ADRB2, HOXA10-HOXA9, MSRA,
CYCS, GNA14, MCOLN1, HNF4G, DENND2D, CCDC92, ETS1, CARMIL1, PLS1, SRC, E2F2, ABCG4, HLA-DRA, LSR, HOXA10, KCNK5, CLDN15, PICK1, PNKP, DELE1, SCN4A, ANXA13, DYNLT3, CCL1, SRPK3,
USH1C

Decreased expression (46):
- GNAS (GNAS complex locus)
- HSD17B11 (hydroxysteroid 17-beta dehydrogenase 11)
- FASTKD5 (FASTK mitochondrial RNA regulator 5)
- VAT1 (vesicle amine transport 1)
- MAPK13 (mitogen-activated protein kinase 13)
- PECR (peroxisomal trans-2-enoyl-CoA reductase)
- SLC35F2 (solute carrier family 35 member F2)
- YTHDF1 (YTH N6-methyladenosine RNA binding protein F1)
- EIF5 (eukaryotic translation initiation factor 5)
- TRIB3 (tribbles pseudokinase 3)
- ZNF586 (zinc finger protein 586)
- CDKN1B (cyclin dependent kinase inhibitor 1B)
- GDF15 (growth differentiation factor 15)
- TERF2IP (TERF2 interacting protein)
- COG7 (component of oligomeric golgi complex 7)
- GTPBP8 (GTP binding protein 8)
- TM9SF3 (transmembrane 9 superfamily member 3)
- PPP2R3C (protein phosphatase 2 regulatory subunit B''gamma)
- ITGB1BP1 (integrin subunit beta 1 binding protein 1)
- ISOC1 (isochorismatase domain containing 1)
- TUBB6 (tubulin beta 6 class V)
- IDH1 (isocitrate dehydrogenase (NADP(+)) 1)
- KDM3A (lysine demethylase 3A)
- MRPS16 (mitochondrial ribosomal protein S16)
- IER3 (immediate early response 3)
- DUSP6 (dual specificity phosphatase 6)
- TLR4 (toll like receptor 4)
- MAP4K4 (mitogen-activated protein kinase kinase kinase kinase 4)
- ZMIZ1 (zinc finger MIZ-type containing 1)
- SCAND1 (SCAN domain containing 1)
- SMIM10L1 (small integral membrane protein 10 like 1)
- CASP7 (caspase 7)
- CCNH (cyclin H)
- TNFRSF21 (TNF receptor superfamily member 21)
- UGDH (UDP-glucose 6-dehydrogenase)
- TAF11 (TATA-box binding protein associated factor 11)
- PRR13 (proline rich 13)
- PRPF4 (pre-mRNA splicing tri-snRNP complex factor PRPF4)
- DSG2 (desmoglein 2)
- SIX1 (SIX homeobox 1)
- METTL9 (methyltransferase 9, His-X-His N1(pi)-histidine)
- ADI1 (acireductone dioxygenase 1)
- PSMB10 (proteasome 20S subunit beta 10)
- C2CD5 (C2 calcium dependent domain containing 5)
- FGF14 (fibroblast growth factor 14)
- HAT1 (histone acetyltransferase 1)
